Organism: Homo sapiens
Source: Harmonizome dataset NIBR DRUG-seq U2OS MoA Box Gene Expression Profiles
Set type: drug perturbation
Association: gene-drug perturbation associations by differential expression of gene following drug perturbation
Measurement: gene expression by RNA-seq

Increased expression (3):
COX6A1, RPL32, MYL12B

Gene list: BA-15-LA22_0.01uM
Dose=0.01uM (Novartis)
